# HEY2 KO MOUSE GSE6526 CREEDSID GENE 1511 DOWN

Organism: Mus musculus (genes given as human orthologs)
Source: ChEA3 benchmark signatures
Content: genes that go down after a single transcription factor is knocked out, knocked down or overexpressed (GEO study)

Genes (333):
ACADM, ACADSB, ACO2, ADAMTS5, ADAMTSL3, AKAP11, AKR1A1, ALDH3A1, ANGPT2, ANK1, ANTXR1, AP3S1, APPL2, AQP1, ARHGAP35, ARHGEF25, ATP1B3, ATP5F1A, ATP5MK, ATP5PF, ATP6V0E1, ATP6V1A, ATP6V1F, ATP6V1G1, ATRAID,
B2M, BAG3, BICC1, BLOC1S1, BMP4, BNC1, BTF3, BTG1, CALHM5, CALR, CAT, CAVIN3, CBX6, CCDC68, CCNG2, CCNI, CD164, CD200, CD24, CD55, CD81, CD9, CDC42EP3, CDH11, CDH2,
CDO1, CHCHD2, CLEC2D, CLK1, CLTA, COL14A1, COL1A1, COL4A5, COMMD3, CORO1B, COX6C, COX7A2, COX7A2L, CPNE1, CRIP2, CTBP1, CTNNB1, CXCL12, CYB5A, CYBA, CYP1B1, DAZAP2, DCTN6, DDAH2, DDB1,
DDX17, DEK, DENND5A, DPYSL2, DSTN, DTX3, DYNC1I2, EFEMP1, EHBP1, EIF4A2, EIF4B, EMB, EPHX1, ETFA, F2R, FABP5, FADS1, FAT1, FBLN5, FHL1, FILIP1L, FLOT1, FOXC1, FSTL1, FZD1,
FZD2, GAB1, GABARAPL1, GAS6, GASK1B, GLT8D1, GLYR1, GNAI2, GPAM, GPC6, GPX4, GPX8, GRINA, GSTM2, GSTT1, GXYLT2, H2BC13, H3-3A, HEXB, HIGD2A, HIPK3, HNRNPA0, HNRNPUL1, HOMER3, HSBP1,
HSD17B4, ID1, ID3, IDH1, IFITM2, IFITM3, IGFBP2, IGFBP3, IK, IL33, ISLR, ITGB5, ITM2B, ITM2C, JPT1, KPNA2, KRCC1, LAMP1, LAMTOR5, LAPTM4A, LEPROT, LHFPL6, LIX1L, LRATD2, LRP1,
LRRC58, LTBP4, LUM, LXN, LZTR1, MARCKS, MAT2B, METTL9, MGP, MGST1, MID1IP1, MINDY2, MRFAP1, MRPS6, MTARC2, MTCH1, MXRA8, MYADM, MYH10, MYO18A, MYRF, NAA38, NACA, NBR1, NDFIP1,
NDNF, NDRG1, NDUFA6, NDUFB4, NDUFS2, NEAT1, NEK9, NENF, NFE2L1, NKAIN4, NME1, NOP10, NPR2, NPTN, NRBP2, NTAN1, NUDT4, OAT, OAZ1, OGN, OMD, OST4, OXCT1, PAFAH2, PAICS,
PAIP2, PAMR1, PAPSS1, PARM1, PAWR, PCBP1, PCBP2, PCDHB17P, PCDHGA10, PCMTD2, PDE5A, PDGFRB, PDLIM2, PERP, PFN2, PIGP, PIP4P2, PKD2, PLA2G4A, PLIN3, PLOD3, PLPP1, PLTP, PMP22, PNP,
POLR2A, POLR2M, PPIC, PRDM6, PRELP, PRKAR1A, PRMT2, PSAP, PSENEN, PSME1, PTGR1, PXK, RAB9A, RANBP9, RASA3, RASL11A, RBP1, RCN2, RECK, REEP5, RERE, RNASE4, RNF145, RNF181, RNF44,
RPL22, RPL22L1, RPL32, RPL7, RPN2, RPS19, RPS2, RPS7, SCAND1, SCARA3, SCPEP1, SDHC, SELENOK, SELENOP, SEMA3C, SEMA3D, SEMA3F, SERINC1, SERPINB9, SERPING1, SESN1, SFRP2, SH3BGRL, SKAP2, SKP1,
SLC12A2, SLC25A4, SLC44A2, SLC48A1, SLC5A3, SLC66A3, SMIM14, SMOC1, SNAI2, SNX18, SNX3, SPCS3, SPTSSA, STMN1, STX7, SULF1, SUMO2, SURF1, SVIL, SYNPO, TANC1, TCP11L2, TJP1, TMBIM6, TMCO1,
TMEM106B, TMEM176B, TMEM256, TMEM45A, TMEM50A, TMEM98, TPP1, TRAPPC2L, TRAPPC6B, TSEN34, TSPAN3, TSPAN31, TVP23B, TXNDC12, TXNIP, UBE2E1, UBE2H, UBR5, UGT1A10, UQCRH, VEGFD, VKORC1, VNN1, VPS26A, VPS26C,
VPS28, WDR6, WDR83OS, YPEL2, YPEL3, YWHAE, YWHAQ, ZC2HC1A
